# dasatinib DB01254 human GSE59357 sample 3306

Organism: Homo sapiens
Source: Enrichr library Drug Perturbations from GEO
Set type: genes differentially expressed after treatment with a drug or compound
Resource: http://www.ncbi.nlm.nih.gov/geo/

Up-regulated or higher (298):
SYK, IL20RB, SPOCD1, INPP4B, KRT7, SERINC2, PGCKA1, SNHG15, PTK6, NANS, BIK, EHD4, CRY1, TBC1D2, TMEM154, IRS2, CLDN23, PPP1R15A, MAL2, EDN1, HBEGF, FRAS1, FKBP11, SPNS2, CYP4F11,
CA2, SACK1A, PLEK2, OSBPL10, TXNRD1, BST2, SERPINE2, COTL1, TNFRSF12A, EXPH5, CARD11, ALDH1A3, CST6, PKP2, NAPRT, CHIC2, PPP1R14C, ABLIM3, CCN1, MYEOV, NMRAL2P, TNFSF18, RAB25, LOC729966, COL17A1,
MTAP, KRT80, DPYSL3, CDC50B, MSLN, CDC42EP2, MARVELD3, ENOPH1, THBS1, GOLT1A, UNC13D, ARHGEF10, EFNB2, E2F7, IER3, CT83, CGN, FOXA1, FGFBP1, ARHGAP27, PAWR, ANXA10, CCN2, TGM2, SH2D3A,
LAT2, ANO1, SH2D4A, DCBLD2, ABHD17C, RBP1, BCL2L1, SLC27A2, C4BPB, FLNB, KRTCAP3, ITGA2, EDAR, KRT81, PALLD, ITGB2, SFTA1P, FUT3, GPX2, GDF15, F3, MST1R, PROSER2, TSPAN14, CCND1,
SAMD9, EPCAM, ZNF185, PRSS1, NPC1, DUSP5, MTHFD2, SLC45A3, SYTL3, LRATD2, ARHGDIB, VSIG2, FYN, GJB5, S100P, FST, LCN2, FOXD1, TRIB3, CD55, ELOVL6, SNTB1, SNHG17, ST14, RAB17,
EMP1, SLC2A3, ANTXR2, LAMA3, MGLL, MAPKAPK3, TACSTD2, CDKN3, HKDC1, DDIT3, CDA, LDLR, UCHL3, ASNS, LIF, SLC38A5, INPP1, MAOA, GCNT3, DYSF, MYO1D, ANXA3, CCDC9B, MAFF, POLM,
SFN, INHBE, SEL1L3, RAI14, EVA1A, TINAGL1, ALDH3A1, DESI1, OVOL2, SKA3, FOSL1, CLDN7, GPRC5A, GFPT1, C1orf116, LRRC8A, CEACAM6, RBMS2, FA2H, SLCO1B3, MPRIP, AP1M2, ANKRD1, PHACTR3, EPHA1,
TNNC1, KLHL29, TRIP6, VGLL1, ALCAM, CDH1, WWC1, SNHG1, RAC2, LETM2, DAPK1, JPH1, RND3, ITPK1, CKS1B, ADM2, KLK5, NIPAL1, SRPX2, AXL, CDS1, MOCOS, DOCK5, SPRR3, THBD,
TSPAN8, STAMBPL1, CAV1, MARCHF4, SERPINB5, PI3, MLKL, ESAM, TGFA, TMEM139, SHMT2, NTNG1, PPP3CA-DT, EPHA2, COBLL1, SLC1A5, SCEL, AKR1C3, CDK14, CLDN1, AEN, ODC1, AKR1B1, FSTL1, NMU,
AVPI1, ADRB2, PDLIM5, ITPKA, GJB3, CLIC5, TMEM125, KRT17, CLIP4, FAM167A, IL1A, GADD45A, CXCL5, PMEPA1, ICAM2, ETV4, PRSS2, MYO5C, CPA4, AGR2, CST1, COBL, FERMT1, MICALL1, TMPRSS2,
EXOSC8, CLMB, RGCC, SH3RF1, SLC7A11, MAPK13, BMP4, BCAT1, NIBAN1, ARG2, PEAR1, PCSK5, TJP1, FRMD6, TUBA4A, SLC2A1, MYO1B, FLNC, ATP2C2, SLC3A2, GJB4, ARHGEF5, ZBED2, LGALSL, CRB3,
HOOK1, STK39, PLAUR, LAMC2, PLK4, CPVL, FRMD5, AFAP1-AS1, NAV3, DMKN, ADAP1, PRSS3, FOXQ1, S100A16, CEMIP, ZNF165, TRIM2, C19orf33, DLC1, FLII, SAMD4A, PRSS8, SLC7A1

Down-regulated or lower (302):
ABCA3, ABCB9, ADM, ADORA2A, ALDH3B2, ANPEP, APBB3, APOE, ARHGAP4, ARHGEF6, ARID5B, ARMCX2, ARRB1, ASAP3, ASB9, ATP2B4, BCL3, BCL6, BEGAIN, BEX3, BMERB1, BPHL, BPNT1, C1QL4, C1RL,
CA11, CASTOR3P, CBS, CCDC106, CCDC74A, CCDC74B, CCL2, CCL5, CD109, CD14, CD70, CD74, CD81, CD99L2, CFB, CFD, CHD5, CHFR, CHST12, CHST7, CITED2, CKB, CLIC3, CLIP3, CNTNAP1,
COL18A1, COL1A2, COL5A2, COL6A1, COQ8A, COXFA4L3, CRIP2, CTSD, CTXN1, CUBN, CXXC4, CYBRD1, CYP1B1, DBNDD1, DECR2, DENND5B, DEPP1, DLG4, DLL3, DOCK11, DPH6, ECH1, ECHDC2, EEF1A2, EFEMP2,
EFHD1, EFNB3, ELOVL5, EMP3, EPB41L5, ETFRF1, F2R, FAM89B, FBXO27, FBXO32, FBXO6, FGFR3, FKBP10, FNBP1, FOS, FSTL5, FZD4, GAA, GABBR2, GALK1, GALNT11, GBP2, GBP4, GNE, GPR137B,
GPX7, GRAMD2A, GRAMD4, GSPT2, GSTA4, GSTP1, GTF2IP1, H19, H2AC18, H2AC19, H2AC20, H2AC6, H2BC21, H4C14, H4C8, HEG1, HLA-DMA, HLA-DMB, HLA-DPA1, HLA-DRA, HLA-E, HLA-F, HLA-H, HOXB7, HOXB8,
HSPB1, HTRA1, ID1, ID2, ID3, IFI44L, IFI6, IFITM1, IFITM3, IL13RA1, IQGAP2, IRF2BPL, IRX3, ISYNA1, JAM3, KCTD15, KDM5B, KIF1A, KLHDC8B, LAGE3, LAPTM4B, LIAT1, LMBRD1, LRFN3, LRG1,
LRP11, LRP3, LRRC75B, LTBP2, LXN, MAPK12, MARCKSL1, MC1R, MCOLN2, MED29, MEIS3P1, MLLT11, MMD, MPP1, MT1M, MUC1, MX2, MXD4, MXRA5, MYH10, MYL9, NAV1, NEU1, NFE2, NFIX,
NKD2, NKX6-2, NLGN2, NME4, NOTCH3, NPEPL1, NR2F1, NRBP2, NREP, NRIP3, NRROS, NRSN2, NUDT11, OLFML2A, OPLAH, P3H4, PALM, PCDH20, PCYOX1, PDK4, PGGHG, PHF13, PIM2, PKD1L1-AS1, PLBD1,
PLEKHF1, PLEKHG2, PLIN2, PLOD1, PLPPR2, PLSCR4, PNMA2, PODXL2, POGLUT3, PPFIBP2, PPP1R14A, PRAME, PROS1, PRRT3, PRRX2, PRSS23, QPRT, RAB26, RAB31, RAB40B, RAB6B, RASD1, RASD2, RBPMS2, RCOR2,
RGS4, RHBDD2, RIMS3, RNA5S9, RNF144A, RNF182, RRAGD, RTL8C, S100A4, S100A8, S100A9, S1PR5, SAA4, SCARB1, SCG2, SCPEP1, SERPINA3, SERPINA5, SERPINB4, SFRP1, SGK1, SGSH, SIRT4, SIX5, SLC29A4,
SLC43A2, SLC45A1, SLC47A1, SLC66A2, SLCO2A1, SMAD4, SNAP25, SNORD3C, SNORD3D, SOX18, SPTSSA, SRGN, SSPN, ST6GALNAC2, STAT3, STK32B, STMN3, SUSD2, TANC2, TBX2, TCEA3, TCFL5, TCTN1, TEAD2, TM4SF18,
TM7SF2, TMEM205, TNFSF10, TNS3, TOX2, TP53INP1, TP63, TPM2, TPRG1, TRAFD1, TRPC1, TUBB2A, TUBB2B, TUBB3, TUBB4A, UBD, VIM, VTCN1, VWA1, ZDHHC14, ZDHHC8BP, ZNF256, ZNF260, ZNF362, ZNF467,
ZNF514, ZSCAN18

Study: GSE59357
